# LJP009 PC3 24H-KI20227-10

Organism: Homo sapiens
Source: Enrichr library LINCS L1000 Chem Pert
Set type: genes differentially expressed after treatment with a drug or compound
Resource: https://clue.io/

Up-regulated or higher (79):
- GRIA2 (glutamate ionotropic receptor AMPA type subunit 2)
- OLFM1 (olfactomedin 1)
- STMN2 (stathmin 2)
- SNAP25 (synaptosome associated protein 25)
- L1CAM (L1 cell adhesion molecule)
- KRT19 (keratin 19)
- DNMT3B (DNA methyltransferase 3 beta)
- KRT6A (keratin 6A)
- KRT16 (keratin 16)
- TSPAN7 (tetraspanin 7)
- ASS1 (argininosuccinate synthase 1)
- LCN2 (lipocalin 2)
- SYT1 (synaptotagmin 1)
- PPL (periplakin)
- NMNAT2 (nicotinamide nucleotide adenylyltransferase 2)
- MT1G (metallothionein 1G)
- CDKN1C (cyclin dependent kinase inhibitor 1C)
- SPON1 (spondin 1)
- ADCY1 (adenylate cyclase 1)
- SCG2 (secretogranin II)
- SCG3 (secretogranin III)
- NTS (neurotensin)
- DCLK1 (doublecortin like kinase 1)
- AKR1C2 (aldo-keto reductase family 1 member C2)
- MYT1L (myelin transcription factor 1 like)
- SLPI (secretory leukocyte peptidase inhibitor)
- CD24 (CD24 molecule)
- RUNDC3A (RUN domain containing 3A)
- IL1B (interleukin 1 beta)
- INA (internexin neuronal intermediate filament protein alpha)
- GLS (glutaminase)
- CYBA (cytochrome b-245 alpha chain)
- SRSF7 (serine and arginine rich splicing factor 7)
- CHGB (chromogranin B)
- TACSTD2 (tumor associated calcium signal transducer 2)
- ANGPT1 (angiopoietin 1)
- KRT17 (keratin 17)
- SERPINB3 (serpin family B member 3)
- S100A9 (S100 calcium binding protein A9)
- S100A7 (S100 calcium binding protein A7)
- MS4A1 (membrane spanning 4-domains A1)
- VDAC1 (voltage dependent anion channel 1)
- RRAS2 (RAS related 2)
- PCSK1 (proprotein convertase subtilisin/kexin type 1)
- AKR1C1 (aldo-keto reductase family 1 member C1)
- VSNL1 (visinin like 1)
- XIST (X inactive specific transcript)
- CSTA (cystatin A)
- VCAN (versican)
- MICAL2 (microtubule associated monooxygenase, calponin and LIM domain containing 2)
- CCNA1 (cyclin A1)
- ST6GAL1 (ST6 beta-galactoside alpha-2,6-sialyltransferase 1)
- CSRP1 (cysteine and glycine rich protein 1)
- MT1M (metallothionein 1M)
- NEFM (neurofilament medium chain)
- MT1E (metallothionein 1E)
- MYO5C (myosin VC)
- DSP (desmoplakin)
- NEFL (neurofilament light chain)
- CALB1 (calbindin 1)
- IGHM (immunoglobulin heavy constant mu)
- NEFH (neurofilament heavy chain)
- SV2B (synaptic vesicle glycoprotein 2B)
- KRT6B (keratin 6B)
- NELL2 (neural EGFL like 2)
- PTPRO (protein tyrosine phosphatase receptor type O)
- CEMIP (cell migration inducing hyaluronidase 1)
- BEX1 (brain expressed X-linked 1)
- AQP3 (aquaporin 3 (Gill blood group))
- PI3 (peptidase inhibitor 3)
- LUM (lumican)
- KRT14 (keratin 14)
- MT1F (metallothionein 1F)
- NSG2 (neuronal vesicle trafficking associated 2)
- GABRP (gamma-aminobutyric acid type A receptor subunit pi)
- CARMIL1 (capping protein regulator and myosin 1 linker 1)
- RTN1 (reticulon 1)
- TNS1 (tensin 1)
- HOXC6 (homeobox C6)

Down-regulated or lower (22):
- MARCHF6 (membrane associated ring-CH-type finger 6)
- RPS4Y1 (ribosomal protein S4 Y-linked 1)
- SYNM (synemin)
- CXCL9 (C-X-C motif chemokine ligand 9)
- MME (membrane metalloendopeptidase)
- ECI2 (enoyl-CoA delta isomerase 2)
- ATF3 (activating transcription factor 3)
- STXBP2 (syntaxin binding protein 2)
- TWIST1 (twist family bHLH transcription factor 1)
- AGR2 (anterior gradient 2, protein disulphide isomerase family member)
- UBE2E3 (ubiquitin conjugating enzyme E2 E3)
- ETV1 (ETS variant transcription factor 1)
- HLA-DQA1 (major histocompatibility complex, class II, DQ alpha 1)
- ME2 (malic enzyme 2)
- GSTT1 (glutathione S-transferase theta 1)
- TSPAN8 (tetraspanin 8)
- NEDD9 (neural precursor cell expressed, developmentally down-regulated 9)
- CCL5 (C-C motif chemokine ligand 5)
- DDX3Y (DEAD-box helicase 3 Y-linked)
- GBP1 (guanylate binding protein 1)
- SCGB1D2 (secretoglobin family 1D member 2)
- EIF1AY (eukaryotic translation initiation factor 1A Y-linked)
